# ESRRA knockdown 96h PC3

Organism: Homo sapiens
Source: Enrichr library L1000 Kinase and GPCR Perturbations
Set type: genes differentially expressed after knockdown, knockout, mutation or overexpression of the named gene
Resource: https://clue.io/

Up-regulated or higher (300):
ABCC8, ABCD4, ABCF2, ACHE, ACKR5, ACTG1, ACTR8, ADAMTS12, ADCY10, ADGRB1, ADGRV1, ALDOA, AMELY, ANKLE2, AP5Z1, ARHGEF1, ARHGEF26, ARHGEF38, ARR3, ASB4, ASCL3, ASMTL-AS1, AVP, AVPR1A, B3GALT5,
BTRC, C22orf31, CACNA1F, CAPN5, CBFA2T2, CCDC134, CCDC57, CCDC9, CCT8L2, CDH15, CDKN2A-AS1, CEP250, CFAP74, CFLAR, CHRNA4, CHRNA6, CHRNB3, CHRND, CHRNE, CHST8, CIB2, CLDN11, CLPS, CNR1, CRYBA2,
CSF1, CTAGE1, CTAGE11P, CTNS, DIAPH2-AS1, DKFZP434A062, DMPK, DNAJC16, DNPEP, DRD2, DSTYK, E4F1, EEA1, EEF1D, EEF1G, ELK4, EMID1, EML3, EPB41L5, EPHB4, EPO, EXOG, F2RL3, FAM120C, FAM215A,
FAM86C1P, FBXW4P1, FCN2, FGF20, FLJ11710, FLT3LG, FOXO4, FSCN2, FUT7, FZR1, G6PC2, GAD1, GAS8-AS1, GBX1, GFER, GFRA4, GGTLC2, GH2, GHRHR, GIPR, GNAT2, GNRHR, GPC1, GPR137, GPR173,
GPR25, GPR31, GPRC5C, GRIA4, GSG1, GUCY2D, GUCY2F, H2AC18, H3C6, H4C13, H4C7, HCG4, HCG4B, HCN4, HECTD3, HIVEP3, HLA-DOA, HLA-DRB4, HPS1, HTR1D, HUWE1, IAPP, ICOSLG, IHH, IL18BP,
INE1, IRGC, JAK3, KAZALD1, KCNA1, KCNH6, KCNIP1, KCNJ5, KCNMB3, KCNQ4, KIAA1654, KITLG, KLHL12, KPLCE, KREMEN2, KRT19P2, KRT35, KRT84, LAMC3, LGI2, LIFR, LINC01565, LMAN1L, LOC100287483, LOC389906,
LOC440792, LOXL3, LRRC14, LYZL6, LZTS1, MAP2K7, MAPK8IP3, MASP1, MC3R, MIP, MLN, MMP17, MOS, MTF2, MTHFR, MTNR1B, MTRF1L, MUC3A, MUC8, NCAM2, NCOR2, NEU2, NEU3, NEUROG3, NFATC4,
NOVA2, NR2F6, NTN3, NXF2, OCLM, OMP, OPRD1, OR10C1, OR12D3, OR5I1, OR7E156P, OR7E24, OSBP2, P2RY4, PAX3, PCDHA6, PCYT1A, PDC, PDCD11, PDGFB, PDX1, PDZD7, PEX16, PGK2, PKDREJ,
PLAC1, PLEKHA8P1, PLSCR2, PMFBP1, PNLIPRP1, PNMA3, PODNL1, POLR2A, POU2F2, PPIL2, PPP1R37, PRLH, PROP1, PSMD5, RAB9BP1, RASGRF1, RASGRP2, RCVRN, RHBDD3, RHD, RHPN1-AS1, RIMS2, RMC1, RNF17, RNF216,
RNF31, RO60, RPL12, RPL22, RPL24, RPL9, RPN1, RPS14, RPS16, RPS2, RPS24, RPS27A, RPS4X, RTL10, SCAMP3, SCN11A, SCNN1G, SERPINB8, SIK2, SLC22A14, SLC25A30, SLC35A2, SLC38A7, SMG6, SNRNP35,
SNX29, SOX13, SPAG11A, SRCAP, ST7, STARD3, STRN3, SYPL1, SYT12, TACSTD2, TESK1, TMEM53, TMPRSS6, TNK2, TNP2, TNR, TONSL, TOP3B, TPT1, TREX2, TRIM62, TRIP11, TRPC2, TRPM8, TTPAL,
TULP1, TXNRD2, UBC, UBE4A, UBTD1, UNC93A, USP19, WNT11, WNT3, WNT6, ZBTB7A, ZFTRAF1, ZNF154, ZNF205-AS1, ZNF221, ZNF24, ZNF276, ZNF335, ZNF480, ZNF668, ZNF771, ZNF778, ZNF79, ZSCAN26, ZSCAN32

Down-regulated or lower (300):
IL1RAPL2, MEGF8, MTOR, KHK, AKAP5, LOC100130354, ST7L, KCNA2, CABP1, NYX, TMLHE, MTMR7, DHX57, FRMPD4, IQCH, FAM224A, SLC14A2, GCM2, RUVBL1, VCPIP1, YIF1B, ORC3, AJAP1, DOCK5, TBL1Y,
RGSL1, CRHR1, GRM3, ZDHHC18, MTNR1A, HAVCR1, BCAP31, HTR7P1, QPCTL, KCNC1, TEX13A, ADAM18, DEDD, PFDN1, SCAPER, GABRA1, PLAC4, C11orf16, OR2W1, HABP4, CDY1, IL36A, AMELX, GAD2, RAVER2,
ADGB, KDM4C, ZNF257, CACNA1C, KERA, CPNE6, KCNJ14, RGS7, NDUFAF5, DKFZP434C153, VHL, OR1F2P, KLF8, KIFBP, NOL6, HPCAL4, PMS2P4, JPH3, CEP85, GPR12, RFX3, CPSF4, C13ORF41, WDFY3, LOC57399,
VPS16, RPS3A, WASHC5, CDC14A, ANKRD46, ARMH3, CTIF, TCL6, ZBP1, CCHCR1, KRTAP5-9, ELOA, TMEM109, IL5RA, LEFTY1, ANKRD34C, HUNK, PURG, KIF20B, SPAM1, ONECUT2, ACTL6B, GRIP2, LRRC41, CPAP,
CYBB, TAS2R16, DGCR5, ARMC8, TLL2, MOBP, ZSCAN12, BTC, OR1A1, RPL34, KCNJ9, OR2B2, PTGER3, RPGRIP1L, LOC100093698, C3orf36, OR1G1, RPS4Y1, MLNR, CDK5R1, ELOA2, MON2, CBL, SLC5A7, GNA11,
GLRA3, LOC100507164, SMYD5, MTHFS, INVS, NECAB2, LONRF3, CRH, IL25, ATP2B3, ZNF157, DRD1, NPHP1, B4GALT7, SLC9A6, FAM149B1, KIAA0319, ALOX12, HAUS5, TAS2R7, APAF1, PPARA, PRKAA2, F2RL2, THNSL1,
SLC12A5, SLC22A6, FLT1, DCLK2, OR1A2, AGBL3, DOCK3, POU6F2, WSCD2, SIGLEC5, KIF25, PBOV1, TRPC3, FAM13C, GLI2, CRY2, CYP2A7P1, PGRMC1, PEX1, CEACAM3, FEZF2, PCDHA2, ZFR2, CFAP46, MARK4,
SCAI, GRIK4, NT5M, FGF16, ENTREP2, ZNF550, EXOC6B, INPP4A, PDE12, LILRB3, ENOX2, KCNG1, HRH4, RPL29, TECTA, PHF24, PTGDR, ADAMTS20, TRPC1, SCN2B, TMEM151B, ATXN3L, HS2ST1, TUBB7P, STK38,
BCO1, CEP63, FAM53C, NHLH2, NUDT6, ANKRD26, TTTY2, KLK15, SDC1, KIAA0408, PCDHA9, REEP2, SNCB, PACC1, DZIP3, EXOSC1, TOP3A, BTBD8, BZW2, PART1, KCNJ4, TSPY1, ATG13, SLC5A12, NAT8,
XIAP, CACNG3, CFAP68, LARGE1, MAP2K5, PRKN, CDH8, UBE2D2, KRT12, ECD, HCG9, BRINP2, KHDRBS2, KLF17P1, ZCCHC4, CACNA1I, UBE3C, IGHG1, ADGRE3, HNRNPA3P1, KRTAP9-9, MCF2, PDLIM5, FUZ, SLC19A4P,
SLC13A3, CACNA1G, RPL13A, AKAP10, VIP, GRM1, GP6, STAT2, ATRN, RAB40B, ADAM3A, LILRA1, CSPP1, SYNJ2, DLGAP1, DNAJA3, TBC1D29P, RAF1, MYL3, ITGB1BP1, SIRPB1, LYRM9, FLOT2, CHD5, RAB40A,
SPATA1, IFNA21, CALB2, MACROH2A2, OPRM1, ADARB2, AP1AR, WNT8B, ZNF442, PRDM13, CBR1, CLTB, RFPL1S, PPIA, PRKAR1B, PRORP, NSUN7, CAMK2A, TMSB10, PARP16, ABCD2, CNKSR2, ENOPH1, CRYBG1, ANKMY1
